UNC2250
Homo sapiens, Harmonizome dataset DeepCoverMOA Drug Mechanisms of Action

Link: https://pubchem.ncbi.nlm.nih.gov/compound/73211763
Set type: drug perturbation
Association: gene-small molecule associations by differential expression of gene following small molecule perturbation
Measurement: protein expression by mass spectrometry

High expression (99):
CDKN1A, CLK1, TP53, PDCD4, TMEM59, TP53I3, FDFT1, CCND1, HMGCR, NCOA4, PHLDA3, NDFIP1, OPTN, KMT2B, CLK4, RBL2, TNFRSF6B, GDF15, TACSTD2, LAMB2, SCD, SYTL1, HMGCS1, CYP51A1, GVINP1,
ADM, MDM2, FTL, CELSR3, OLFM2, SQLE, CD63, NR4A2, MFGE8, FAS, GAS6, SULF2, IDI1, PGPEP1, FDXR, KSR2, IFIT3, SERPINE1, ALDH3B1, S100A5, FBXL8, SLC67A1, SLC43A2, ZNF444, APOB,
ITM2B, AGRN, APOBEC3F, MSRB2, CPA4, NHSL1, SP110, MSMO1, VCAN, SLC1A1, WDR59, TM7SF2, GRN, LMBRD1, FAM219B, CCSAP, HSD17B7, SLC16A6, RNF13, PCMTD2, EVPL, PPL, SERPINB5, ICAM5, GALNT5,
ERG28, TTC8, MLXIPL, MVK, NBR1, TRIM2, TAX1BP1, MIMS2, MTHFR, PRMT2, DDB2, TSPAN3, SARDH, LENG9, LTBP3, ACAD10, AXL, IFITM3, FTH1, ITM2C, COQ8A, NR1D2, MVP, NDRG1

Low expression (100):
- DUOX1 (dual oxidase 1)
- NEIL3 (nei like DNA glycosylase 3)
- PLK1 (polo like kinase 1)
- PTTG1 (PTTG1 regulator of sister chromatid separation, securin)
- CDC20 (cell division cycle 20)
- UBE2C (ubiquitin conjugating enzyme E2 C)
- DONSON (DNA replication fork stabilization factor DONSON)
- DEPDC1B (DEP domain containing 1B)
- CDC6 (cell division cycle 6)
- PSRC1 (proline and serine rich coiled-coil 1)
- CDKN3 (cyclin dependent kinase inhibitor 3)
- UBE2S (ubiquitin conjugating enzyme E2 S)
- PCLAF (PCNA clamp associated factor)
- CLSPN (claspin)
- RARA (retinoic acid receptor alpha)
- RRM2 (ribonucleotide reductase regulatory subunit M2)
- SMYD4 (SET and MYND domain containing 4)
- FIRRM (FIGNL1 interacting regulator of recombination and mitosis)
- RAD54L (RAD54 like)
- RACGAP1 (Rac GTPase activating protein 1)
- MCM10 (minichromosome maintenance 10 replication initiation factor)
- KNSTRN (kinetochore localized astrin (SPAG5) binding protein)
- CCNB1 (cyclin B1)
- SGO1 (shugoshin 1)
- CCNA2 (cyclin A2)
- CDCA2 (cell division cycle associated 2)
- PRR11 (proline rich 11)
- CDC7 (cell division cycle 7)
- SKA2 (spindle and kinetochore associated complex subunit 2)
- FOXM1 (forkhead box M1)
- TOP2A (DNA topoisomerase II alpha)
- KIF22 (kinesin family member 22)
- CDCA3 (cell division cycle associated 3)
- BUB1 (BUB1 mitotic checkpoint serine/threonine kinase)
- EXO1 (exonuclease 1)
- UHRF1 (ubiquitin like with PHD and ring finger domains 1)
- CCNB2 (cyclin B2)
- KIF2C (kinesin family member 2C)
- TK1 (thymidine kinase 1)
- CCNE2 (cyclin E2)
- KIF11 (kinesin family member 11)
- SACK1D (scaffolding CK1 anchoring protein D)
- SKA3 (spindle and kinetochore associated complex subunit 3)
- IRX4 (iroquois homeobox 4)
- RAD51AP1 (RAD51 associated protein 1)
- KIF20B (kinesin family member 20B)
- G2E3 (G2/M-phase specific E3 ubiquitin protein ligase)
- SHCBP1 (SHC binding and spindle associated 1)
- HMMR (hyaluronan mediated motility receptor)
- CDCA8 (cell division cycle associated 8)
- TTK (TTK protein kinase)
- PRC1 (protein regulator of cytokinesis 1)
- FBXO5 (F-box protein 5)
- TPX2 (TPX2 microtubule nucleation factor)
- KIF18B (kinesin family member 18B)
- ATAD2 (ATPase family AAA domain containing 2)
- KNL1 (kinetochore scaffold 1)
- PBK (PDZ binding kinase)
- DLGAP5 (DLG associated protein 5)
- RAD51 (RAD51 recombinase)
- FAM111B (FAM111 trypsin like peptidase B)
- TYRO3 (TYRO3 protein tyrosine kinase)
- SPAG5 (sperm associated antigen 5)
- AURKB (aurora kinase B)
- ANLN (anillin, actin binding protein)
- CASP2 (caspase 2)
- STIL (STIL centriolar assembly protein)
- GPATCH4 (G-patch domain containing 4 (gene/pseudogene))
- CDCA7 (cell division cycle associated 7)
- ODC1 (ornithine decarboxylase 1)
- RGS3 (regulator of G protein signaling 3)
- CDCA5 (cell division cycle associated 5)
- RBM23 (RNA binding motif protein 23)
- MKI67 (marker of proliferation Ki-67)
- MCFD2 (multiple coagulation factor deficiency 2, ER cargo receptor complex subunit)
- BIRC5 (baculoviral IAP repeat containing 5)
- CASZ1 (castor zinc finger 1)
- CENPF (centromere protein F)
- CHEK1 (checkpoint kinase 1)
- GTSE1 (G2 and S-phase expressed 1)
- HJURP (Holliday junction recognition protein)
- BUB1B (BUB1 mitotic checkpoint serine/threonine kinase B)
- ZWINT (ZW10 interacting kinetochore protein)
- AURKA (aurora kinase A)
- WDR76 (WD repeat domain 76)
- NKAP (NFKB activating protein)
- GEN1 (GEN1 structure-specific endonuclease)
- SLBP (stem-loop histone mRNA binding protein)
- HELLS (helicase, lymphoid specific)
- ECT2 (epithelial cell transforming 2)
- ASPM (assembly factor for spindle microtubules)
- NDC80 (NDC80 kinetochore complex component)
- HAUS7 (HAUS augmin like complex subunit 7)
- ARHGAP19 (Rho GTPase activating protein 19)
- SUV39H1 (SUV39H1 histone lysine methyltransferase)
- PHF19 (PHD finger protein 19)
- DIAPH3 (diaphanous related formin 3)
- NUSAP1 (nucleolar and spindle associated protein 1)
- CEBPB (CCAAT enhancer binding protein beta)
- SCLT1 (sodium channel and clathrin linker 1)
